Set: CRCGN009_HEPG2_24H:E01
Species: Homo sapiens
Database: Harmonizome dataset Carcinogenome Chemical Perturbation Carcinogenicity Signatures
Description: norethindrone 20.56 um perturbation at 24 h in HEPG2 (Carcinogenome)
Set type: small molecule perturbation
Association: gene-small molecule perturbation associations by differential expression of gene following small molecule perturbation
Measurement: gene expression by L1000 assay

Increased expression (57):
P4HTM, KIFBP, TIMP2, C2CD2, AMDHD2, CNPY3, RPL39L, RFNG, TXNRD1, MAPKAPK5, UGDH, CIAO3, BACE2, PPP1R13B, MVP, TBXA2R, RAP1GAP, SLC75A1, ABHD4, SQSTM1, STIMATE, LCN2, INPP1, CISD1, CBR3,
PMM2, TPD52L2, MICALL1, AXIN1, ABCB6, GARRE1, NOTCH1, IKZF1, GLRX, VPS28, HSPA1A, MAP7, KLHL9, CCL2, DUSP3, MCM3, NOSIP, DYRK3, GPER1, ARAP3, PRR15L, LSR, RPS6KA1, GTPBP6, GRB10,
KIF5C, RAB21, ERCC3, YIPF3, RASIP1, PNKP, MMP1

Decreased expression (61):
- LSM6 (LSM6 homolog, U6 small nuclear RNA and mRNA degradation associated)
- TCTN1 (tectonic family member 1)
- PCNA (proliferating cell nuclear antigen)
- PLK1 (polo like kinase 1)
- HSD17B11 (hydroxysteroid 17-beta dehydrogenase 11)
- PSRC1 (proline and serine rich coiled-coil 1)
- TSEN2 (tRNA splicing endonuclease subunit 2)
- PRPF4 (pre-mRNA splicing tri-snRNP complex factor PRPF4)
- ISOC1 (isochorismatase domain containing 1)
- SLC25A13 (solute carrier family 25 member 13)
- HMGCR (3-hydroxy-3-methylglutaryl-CoA reductase)
- HERPUD1 (homocysteine inducible ER protein with ubiquitin like domain 1)
- RFC2 (replication factor C subunit 2)
- CCNB2 (cyclin B2)
- TOP2A (DNA topoisomerase II alpha)
- CDK1 (cyclin dependent kinase 1)
- LOC124907782 (dual specificity protein phosphatase 22)
- LBR (lamin B receptor)
- NT5DC2 (5'-nucleotidase domain containing 2)
- CCNA2 (cyclin A2)
- PLEKHJ1 (pleckstrin homology domain containing J1)
- IARS2 (isoleucyl-tRNA synthetase 2, mitochondrial)
- AURKA (aurora kinase A)
- HMGCS1 (3-hydroxy-3-methylglutaryl-CoA synthase 1)
- YKT6 (YKT6 vesicular SNARE protein)
- TARBP1 (tRNA guanosine 2 -O-methyltransferase TARBP1)
- LSM5 (LSM5 homolog, U6 small nuclear RNA and mRNA degradation associated)
- DHRS7 (dehydrogenase/reductase 7)
- AURKB (aurora kinase B)
- NFKBIA (NFKB inhibitor alpha)
- VDAC1 (voltage dependent anion channel 1)
- UBE2C (ubiquitin conjugating enzyme E2 C)
- CDC20 (cell division cycle 20)
- MELK (maternal embryonic leucine zipper kinase)
- CENPE (centromere protein E)
- CPSF4 (cleavage and polyadenylation specific factor 4)
- IDH1 (isocitrate dehydrogenase (NADP(+)) 1)
- BLCAP (BLCAP apoptosis inducing factor)
- DBF4 (DBF4-CDC7 kinase regulatory subunit)
- DNAJA3 (DnaJ heat shock protein family (Hsp40) member A3)
- RPS4Y1 (ribosomal protein S4 Y-linked 1)
- FBXO5 (F-box protein 5)
- BNIP3L (BCL2 interacting protein 3 like)
- FBXO7 (F-box protein 7)
- TIMM8A (translocase of inner mitochondrial membrane 8A)
- BIRC5 (baculoviral IAP repeat containing 5)
- CDKN1B (cyclin dependent kinase inhibitor 1B)
- FABP5 (fatty acid binding protein 5)
- DDIT4 (DNA damage inducible transcript 4)
- TBPL1 (TATA-box binding protein like 1)
- MYCBP (MYC binding protein)
- ITFG1 (integrin alpha FG-GAP repeat containing 1)
- CHIC2 (cysteine rich hydrophobic domain 2)
- NUP54 (nucleoporin 54)
- CEP85 (centrosomal protein 85)
- SDAD1 (SDA1 domain containing 1)
- ERI2 (ERI1 exoribonuclease family member 2)
- CCNB1 (cyclin B1)
- POLR1G (RNA polymerase I subunit G)
- YTHDF1 (YTH N6-methyladenosine RNA binding protein F1)
- LSM4 (LSM4 homolog, U6 small nuclear RNA and mRNA degradation associated)
